Nestin-Gfp Pericytes Pdgfra D842V GSE64510 1
Mus musculus, Enrichr library RNAseq Automatic GEO Signatures Mouse

Study: GSE64510
Set type: genes differentially expressed between conditions of a GEO RNA-seq study

Up-regulated or higher (250):
Lrrfip1, Gldn, Hspa1b, Wdr6, Hsph1, Gm4735, Mmp16, H2-Q1, Phf23, Prss35, Lcat, Impact, Slc39a10, Gdf15, Rel, Nacc2, Anln, Edem3, Mpz, Mcoln3, Lyst, Gm10709, Gm6594, Tob2, Tekt2,
Hsp90aa1, Pdgfra, Coch, Mkx, Icam1, Lsamp, Wnt16, Tmem260, Sec24a, Gria4, Arid5a, Ntrk3, H2-Q5, Rps2-ps10, Nfe2l2, Nufip2, Gm5898, Hspa2, Gm12663, Senp8, Tbc1d8b, Map1b, Mphosph8, H2-Q10, Hebp1,
Col4a5, Fgl2, Dnajc13, Rbm14, Iars1, Ahrr, Ak1, Ripk1, Col4a6, Itga4, Gm13841, Lratd1, Rap1gap2, Slain1, Zfp296, Kctd11, Cgnl1, Cpeb2, Tsc22d3, Glo1-ps, Chodl, Lonrf2, Ryr3, Kazald1, Tcfl5,
Kank4, Ift80, Rps18-ps5, Gm11868, Nkrf, Trak2, Slc38a2, Bcl3, Edrf1, Aspm, Flrt2, Myof, Zmym1, Cebpg, Smim40-ps, Igip, Pak3, Rasl11b, Emid1, Cdh13, Nabp1, Mdn1, Otulinl, Igsf10, Chmp4c,
Usp28, Trim16, Cyp1b1, Cd109, Thap2, Btaf1, Zfp638, Slc41a2, Brwd1, Gpm6b, Dipk2a, Crem, Lrrk2, Acan, Egln3, Ppihl, Cadps, Dnajc6, Ahr, Mmut, Mthfd2, H2-T13, GM11027, Rev3l, Cep192,
Ppp1r10, Metrnl, Sh3d19, Vgll3, Hmcn1, Coq10b, Sgk1, BC002163, Cenpf, Epg5, Cept1, Grem1, Epha2, Fat3, Palm3, Nr4a3, Far1, St6gal2, Pam, Tvp23b, Kcnj2, Rnf152, Pop1, Gls, Cd200,
Cd79a, Myo6, Gm10182, Mkks, Srsf7, Hycc1, Hoxc6, Rps2-ps13, H2-T5, Clic5, Cyp27a1, H2-K1, Bcat1, Ccne2, Hmga1b, Phldb2, Dcp2, Cacna1a, Hk2, Id2, Zfp142, Heatr5a, Fam111a, Acot11, Fzd5,
Vps13c, Dkk2, Gm14226, Atp6v0c-ps2, Azin1, Nhsl2, Col25a1, Ppp2r2c, Tnfaip2, Dennd4a, Pawr, Map3k8, Gja1, Zbtb11, Pnp, Cdh6, Sipa1l1, Cenpe, Dchs2, Nr4a2, Nup205, Ranbp2, Nicn1, Elapor2, Zfp60,
Atad2, Bltp3a, Gm8210, Lratd2, Farp2, Hmgn2-ps, Gria3, Snai1, Ttpal, Sost, Rnps1-ps, Hdac1-ps, H2-T10, Ackr4, Agtpbp1, Arc, Fam98a, Smtn, Mmp17, Adamts17, Hspa1a, Amd1, Cdc42ep3, Adpgk, Hhip,
Kpna2, Lmo7, Maf, Lonrf3, Tasor2, Shprh, Nup160, Gm28557, Trim36, Atp6-ps, Zfp322a, Slc35f5, Crispld2, Hapstr1, Grik3, Col28a1, H2-Q2, Rps18-ps6, Bcl6, Nfya, Tgfbi, Nudcd1, Zfp948, Mepce, Gm3555

Down-regulated or lower (250):
1810010H24Rik, Abca6, Abcc9, Abhd4, Actc1, Acy3, Adh1, Agtr1a, Agtr2, Akr1c18, Akr1c19, Aldh1a2, Angptl7, Ank1, Ankrd50, Art4, Axin1, Bach2, Bckdha, Begain, Bicc1, Bmf, Bmp7, Bod1, Brinp1,
Cadm4, Calm4, Calml4, Capn6, Ccer2, Ccnd3, Cdh15, Cdkn1c, Ces2g, Cfap43, Chpf2, Chrdl1, Chrnd, Chrng, Cirbp, Clec3b, Cln6, Cma1, Col26a1, Cox7a2l, Cpa3, Cpne7, Cpxm1, Creg2, Cxcl14,
Cyb561, Cygb, Dapk1, Dazap2, Dcx, Dgcr6, Dlk1, Dmrt2, Dyrk2, E130308A19Rik, Eef1b2, Efhd1, Epn3, Fau, Fcna, Fis1, Flywch2, Fmo1, Foxp1, Frat1, Fuca2, Galnt15, Galnt9, Gata6, Gm10443,
Gm3375, Gm6644, Gm7536, Gm9794, Gm9843, Gpc1, Gpx3, Grm8, Gstm1, H1f0, H1f10, H1f2, Hint1, Hmga1, Hmgcs2, Hmgn2, Hoxa2, Hyi, Igf2, Igf2bp3, Il31ra, Inha, Irf2bp2, Itm2a, Jund,
Kank1, Kcna1, Kcnb1, Kcnj8, Kcnq4, Kdr, Khk, Klf14, Kremen2, Krt1, Lrrn1, Lvrn, Ly6d, Lyve1, Mab21l2, Maml3, Ebf3, Mest, Mettl27, Mgp, Mpdu1, Mpg, Mrpl2, Mybpc1, Mycl,
Mymx, Myod1, Myog, Ndrg2, Ndufa6, Ndufs5, Ndufs7, Net1, Nop53, Notum, Npr3, Nrde2, Ogn, Oxa1l, Pamr1, Pax7, Pcgf2, Pf4, Pgm2, Pigp, Pik3ip1, Pik3r1, Pink1, Pitx3, Plagl1,
Plpp3, Podxl2, Pou6f1, Pskh1, Ptgis, Ptn, Rab6b, Rara, Rhou, Rnps1, Rpl11, Rpl15-ps3, Rpl17, Rpl18a, Rpl22, Rpl24, Rpl28, Rpl28-ps1, Rpl29, Rpl31-ps8, Rpl32, Rpl35, Rpl36, Rpl37, Rplp2,
Rps10, Rps14, Rps15, Rps16, Rps16-ps2, Rps17, Rps18, Rps19, Rps2, Rps27, Rps27a, Rps28, Rps5, Rps6-ps4, Rps7-ps3, Rps8, Rtl1, Rtl3, Rtn2, Rtraf-ps, Satb1, Scara3, Scara5, Scn3b, Scube2,
Serinc2, Sh3bp5, Shroom3, Slc38a4, Smarcd1, Smim1, Sod3, Sox12, Spats2l, Spg21, Srpx2, Stab1, Svbp, Tacstd2, Tbc1d16, Tbc1d17, Tcf7, Tek, Tmed4, Tmeff2, Tmem158, Tmem192, Tmem203, Tmem252, Tmem255a,
Tmem86a, Tnfsf12, Tpsb2, Tpt1-ps3, Traf3ip3, Trib2, Trp53i11, Tshz2, Tspan7, Txnip, Uba52rt, Ubald2, Unc45b, Vps37d, Vwa1, Wdr31, Wdr86, Wfikkn2, Ypel3, Zbed3, Zfp395, Zfp423, Zfp521, Zfp628, Sp2
